# ERBB2 OVEREXPRESSION HUMAN GSE14990 SAMPLE 1992

Organism: Homo sapiens
Source: KEA3, kinase perturbations GEO library
Content: genes that change after a single kinase is perturbed (GEO study)

Genes (212):
TPT1, FLRT3, CD59, SPTSSA, CHP1, RPL39, PNRC1, KRT5, RPL7, GPR87, GRINA, PPP1CC, VDAC2, EBPL, H2BC12, LAMB1, ERRFI1, PRDX5, EEF1G, RPS16, RPL36A, RPL32, ARL6IP5, ADIRF, EIF4A2,
PIM3, RPS29, S100A2, SERPINA3, RPSA, FTL, HNRNPA3, RPL14, UQCRQ, RPL18AP3, COX6C, MAOA, RPS27, ACADM, COXFA4, FKBP5, HADHB, ID1, TPD52L1, RPLP2, OST4, YWHAQ, RPL21, RGS2, H2AC19,
DECR1, ATP1B3, BEX3, SULT1E1, RPS13, MT-CO3, PTPN14, NFE2L1, RPL4, TRIM29, KRT14, CSTA, DUSP1, SDCBP, CCDC51, SNHG8, RPS4X, S100A4, CCNI, ATP1A1, SRP14, GLUD1, RPS19, MYL6, VIM,
H3P6, COX6A1, TKT, EEF2, RPS27A, SNHG19, RPL6, RPS20, ALDH3A1, ANXA2P2, IGFBP6, RPL24, RPL10A, GSTP1, RPS14P3, TMSB10, SLC7A5, RPS2, RPL23, SLC38A2, LGALS1, SLC25A3, LAPTM4A, KRT15, CAV1,
UQCRB, TGFBI, PERP, RAB13, PDLIM1, RPS25, ANXA8, NFKBIA, LGALS3, CEBPB, YPEL5, RPL9, RPS8, CAMLG, ASS1, EIF3E, FTH1, DSP, GTF2IP1, NFIL3, CCNDBP1, NORAD, BTG1, AKR1C3, TSC22D3,
SH3BGRL, LTA4H, MUC1, RPLP0P6, RPL11, RPS5, MAT2B, GPX1, B2M, PABPC3, MIF, BLVRB, STOM, KRT6A, CD9, GLUL, LPIN1, LAPTM5, RPL27, AKR1C1, MAFB, RPL29, SSR4, IFNGR1, SLPI,
DLG5, CREG1, SGK1, IRX3, NDUFA1, NPC2, COX5B, RPL26, RPS9, RPL31, LRP11, OPN3, MT-CO1, TP53I3, GPX4, RPL28, BASP1, RPS21, FXYD3, CCNG1, NDRG1, PSAP, RPL13, MT-CO2, IL20RB,
AHNAK2, FTH1P5, RNASEK, TMT1A, NDUFB11, SERINC1, DANCR, RPL13A, UBA52, PPL, AVPI1, HSPB1, DCAF6, MKNK2, C3, RPS6, H2AC6, TXNIP, MT-ND4, RPS11, DKK1, SNAI2, CST3, MT-ND3, DDB1,
GABARAP, S100A11, ACSL1, ITM2B, COX7A2, EPHX1, IRF2BPL, CDIPT, TOMM7, SCNN1G, DNAJC15, SELENOP
